Gene list: BRD-K37456065_VU0365114-2_HEPG2_6.0_h_10.0_um
Species: Homo sapiens
Database: Harmonizome dataset LINCS L1000 CMAP Signatures of Differentially Expressed Genes for Small Molecules
Set type: small molecule perturbation
Association: gene-small molecule associations by differential expression of gene following small molecule perturbation
Measurement: gene expression by L1000 assay

Increased expression (82):
1060P11.3 APOBEC3B AREG ASAH1 ATF3 CCL18 CD24 CD9 CDH1 CDKN2A CEACAM6 CEP170 CHIC2 CLDN3 CLDN4 CSRP1 CST6 CTSB DRAM1 EPCAM EREG ESRP1 F2RL1 FHL2 FLNA
FOSL1 GABRP GLS GPRC5A H2AC8 H2BC5 H2BC8 HOMER3 HOPX HS3ST2 IDS INHBA JUN KLF6 KRT19 KRT7 LTF MAFF MAGEA3 MAGEA6 MALL MAST2 MBP ME2 MICAL2
MICALL1 MMP7 NKX2-1 PAWR PFKP PHLDA2 PLAU PLAUR PPP2CB PRNP SDC4 SERPINE1 SFN SFTPA2 SFTPB SFTPC SFTPD SLC43A3 SOCS2 SOX4 SPATS2L ST3GAL5 STK26 STX3 TACSTD2
TGIF1 THBS1 TICAM1 TNFRSF12A TSC22D2 VAT1 WSB2

Decreased expression (58):
SCD, TFF1, MPPED2, CEACAM7, VPS28, GBP1, SORL1, IFI44, CLGN, NPTX2, ST6GAL1, TNFSF10, LEF1, PCK1, CA2, WFS1, CEBPA, STEAP1, ADD3, PRDX2, GLUL, SERPINA5, GJA1, SLC6A8, CSAD,
MLEC, TSPAN12, SCGB2A1, CFI, FCGBP, LAP3, SOX9, PDZD2, RARRES2, RNASE4, CA12, ITM2A, TSPAN7, LMO2, CD40, P3H2, ELP1, PAPSS2, GPX3, SCGB1D2, SELENOP, ALDH4A1, RBP4, CPE, BMP4,
C3, SCGB2A2, IFITM1, ALDH3A2, MEIS2, PDZK1, PCOLCE2, ROBO1
